Organism: Rattus norvegicus
Source: Enrichr library DrugMatrix
Set type: genes differentially expressed in rat or human cells and tissues after a compound
Resource: https://ntp.niehs.nih.gov/drugmatrix/

Up-regulated or higher (290):
Acaa1b, Acadl, Acadvl, Acox1, Acsl4, Acta2, Acy1, Adgre5, Adi1, Adss2, Adtrp, Auh, Agt, Aifm1, Akr1a1, Akr1c14, Akr1d1, Akr7a3, Alb, Ap2m1, Apoa1, Apoc1, Apoe, Arf5, Arrdc2,
Asgr2, Atad3a, Atp5f1d, Atp5mc2, Atp6ap2, Avpr1a, Bpnt1, Bri3, Bsg, Btf3, Bzw1, C10h5orf15, C1qbp, Calm2, Calm3, Cand1, Canx, Cavin3, Cbs, Ccdc47, Cct2, Cd63, Cdc42, Cdc50a, Cdo1,
Cdv3l1, Ceacam1, Cfap20, Cfl1, Cited4, Cltc, Cmpk1, Cnn3, Copb2, Cops4, Crym, Cyb5a, Cycs, Cyp1a2, Cyp2c6, Cyp51, Ddx1, Degs1, Dio1, Dnaja2, Dpp4, Dus1l, Eef1b2, Ei24, Eif2s1,
Eif2s2, Eif3g, Eif4a1, Eif4ebp1, Eif5, Emc3, Enc1, Enpp2, Ephx1, Fem1b, Fkbp11, Fkbp1a, Fmo1, Fth1, Gars1, Gclc, Gdi2, Gfm1, Gnb1, Grpel1, Gsta2, Gstm1, Hadh, Hadhb, Hao2,
Herpud1, Hmgn1, Hnrnpm, Hprt1, Hsd17b2, Hspa8, Hspe1, Immt, Inmt, Insig2, Ipo4, Ipo7, Isyna1, Itpa, Kat2b, Kdelr2, Klkb1, Lage3, Ldlr, Lifr, Lmcd1, LOC685548, Lurap1l, Lyve1, Mal2,
Marchf6, Mat2b, Mbd3, Mdh2, Mfn2, Mgat1, Mgmt, Mgst1, Mif, Mogs, Mphosph8, Mrfap1, Mrpl17, Mrpl32, Mrps12, Mrps30, Mrps5, Mrps7, Mvk, Naxd, Ncln, Nedd4, Nedd8, Nek6, Net1,
Nfe2l2, Nifk, Nipsnap1, Nme1, Nme2, Nomo1, Nop58, Npm1, Nqo1, Nr0b2, Nsun2, Nudt4, Orm1, Osbpl9, Pacc1, Park7, Pcbp1, Pck1, Pdia3, Pemt, Perp, Pfkfb1, Pgam1, Pgap6, Pgk1,
Phb2, Pitrm1, Pkdcc, Plpp2, Pmpca, Pnpla2, Ppa1, Prdx1, Prelid1, Prps1, Psma1, Psma6, Psmb3, Psmb7, Psmd2, Psmd5, Psme4, Pum3, Rab11a, Rab5if, Rack1, Rad23b, Rarb, Rbbp7, Rbis,
Rbm8a, Reep6, Retreg1, Retsat, Rexo2, RGD1561181, RGD1563521, RGD1564906, Rheb, Rnf10, Rnps1, Rpl10, Rpl10a, Rpl12, Rpl21, Rpl23, Rpl29, Rpl32, Rpl39, Rps10, Rps11, Rps15, Rps17, Rps19, Rps20,
Rps3a, Rps5, Rps6, Rps8, Rpsa, S100a16, S100g, Sars1, Sdcbp, Sds, Sec31a, Selenoh, Selenow, Serpina3n, Slc22a1, Slc25a3, Slc40a1, Slc5a1, Smad5, Snrpb, Snw1, Sorbs1, Sptbn1, Srm, Srsf11,
Ssr3, Stmn1, Sult2a1, Tagln2, Tbca, Tcp1, Tgm2, Timm23, Timm8a1, Tm9sf2, Tmed7, Tmem176a, Tmem41a, Tmpo, Tnfrsf12a, Tnfrsf9, Tpcn1, Tpm4, Tsku, Tuba1b, Tubb4b, Uba2, Ube2b, Ube2g2, Ubl3,
Ubqln1, Ugdh, UGT1A6, Uqcrc2, Usp5, Vdac2, Vdac3, Vegfa, Vim, Vps29, Vtn, Wbp2, Wdr12, Ybx3, Ywhah

Down-regulated or lower (310):
Aadac, Abat, Abcc6, Acaa2, Acadm, Acat1, Acly, Acsl1, Acss2, Adh1c, Adipor2, Adora3, Ahcy, Aif1, Aldh3a2, Amacr, Amfr, Ang, Apcs, Apoa2, Apoa5, Arhgef19, As3mt, Asgr1, Atp5f1a,
Atp5mc1, Atp5mc3, Atp5mf, Azgp1, Baat, Babam2, Banf1, Bkgd, C13h1orf115, C1qa, C1qb, C1qc, C1s, C2, C3, C4bpa, C4bpb, C5h1orf50, C9, Ca3, Ca5a, Carhsp1, Cbr4, Ccl6, Cd302,
Cd74, Cdh17, Cela1, Ces1c, CES5, Cfi, Chmp5, Chpt1, Chst10, Cisd1, Clp1, Clpx, Clta, Col18a1, Comt, Cox7b, Cp, Cpb2, Crem, Csad, Csrp1, Ctsc, Ctsf, Ctsh, Cxcl12,
Cyp2a2, Cyp2c11, Cyp2c22, Cyp2e1, Cyp3a18, Cyp3a23-3a1, Cyp4f6, Cyp7a1, Dcxr, Ddc, Decr1, Depp1, Dgat2, Dhrs3, Dhtkd1, Dnajb9, Dnajc3, Dnase1l3, Dpys, Ebp, Echdc2, Echs1, Eci3, Eef2, Egfr,
Ehhadh, Etfb, Ethe1, F10, Fabp1, Fabp7, Fads1, Fads2, Fasn, Fcgrt, Fcna, Fetub, Fgb, Fmo3, Ftcd, G0s2, G6pc1, Gabarap, Gamt, Gbe1, Gc, Gchfr, Gk, Gldc, Glod5,
Gls2, Glul, Glyatl2, Gnmt, Grhpr, Gsta3, Gucy1b2, H1f0, Hacl1, Hmga2, Hp, Hrg, Hsd17b10, Hsd17b6, HSD3B, Icam1, Idi1, Irf2bpl, Isca2, Itih3, Itih4, Kank1, Kcna2, Khk, Pnp,
Kmo, Kynu, Lamp2, Ldha, Ldhal1, Ldhd, Lipc, Lman1, LOC100125365, LOC120101643, Lrp1, Lsm5, Macrod1, Map2k5, Mat1a, Mbl1, Mgat4b, Mpc1, Mpnd, Mrpl15, Mrpl16, Mrpl27, Mrpl30, Mrps14, Msmo1,
Msrb1, Mtarc1, Mtarc2, Mvd, Naxe, Ndufb5, Ndufs7, Ninj1, Nit2, Nlgn2, Nme3, Notch2, Npc2, Nptn, Nr1h4, Nrep, Nsdhl, Nt5e, Nupr1, Oaf, Oas1k, Optn, Os9, Osgin1, Otc,
P4hb, Pabir1, Pah, Pbld1, Pccb, Pdia5, Pecr, Pgrmc2, Pigr, Pklr, Plg, Plpp3, Pmvk, Pnrc1, Pc, Pon1, Pon2, Popdc2, Ppdpf, Ppif, Prodh1, Prodh2, Prph, Psmb4, Psmb9,
Psme1, Puf60, Pxmp2, Rab17, Rab38, Rarres2, Rbp1, Rcbtb2, Rcl1, Rdh7, Rfc1, RGD1565157, RGD1565889, Rida, Rnase4, Rnaset2, Rnls, Rpl6, RT1-Da, Sar1b, Sc5d, Scp2, Sdc2, Sdf2l1, Sdf4,
Sdhb, Selenop, Serpina10, Serpina11, Serpina3c, Serpina3m, Serpind1, Serping1, Sert1, Slc10a1, Slc19a2, Slc22a7, Slc25a25, Slc25a30, Slco1a1, Slco2b1, Smim14, Smpd1, Smpdl3a, Sod1, Spp2, Srd5a1, St3gal6, Stac3, Stap2,
Stard10, Stat2, Sult1a1, Sult1e1, Tacr1, Timm10, Tmbim6, Tmed10, Tmem135, Tmem150a, Tmem205, Tmem208, Tmem256, Tprg1l, Tpt1, Tram1, Tsc22d1, Tst, Ttc13, Txnip, Tyrobp, Ube2l6, Ugp2, Ugt2b15, Upb1,
Uqcrh, Urah, Urod, Usp18, Uxt, Vkorc1, Wfdc2, Yipf1, Zfand6, Zfp36l1

Gene list: Mestranol-250 mg/kg in CMC-Rat-Liver-1d
